Set: MCF7 AVAGACESTAT 100NM 24H
Species: Homo sapiens
Database: Enrichr library Sciplex Drug Perturbation Signatures 2025
Set type: genes differentially expressed after treatment with a drug or compound
Resource: https://jaspar.elixir.no/

Up-regulated or higher (498):
ABCC3 ABHD18 ACBD6 ACIN1 ACTG1 ACTN4 ADAMTS19 ADAR ADRM1 AGR2 AHI1 AKAP9 ALCAM ALDH5A1 AMFR AMMECR1 ANKRD26 ANP32A AP2A1 AP2M1 AREG ARF1 ARF3 ARFGEF3 ARHGAP12
ARHGAP21 ARL3 ARPC1B ARPP19 ASAP2 ASH1L ATF5 ATP6V0B ATRX BAZ1B BCAS3 BCAS4 BCL2 BCL2L1 BDH1 BICD1 BLVRB BMP2K BRAF BRCA2 BRD2 BRI3BP BRIP1 BRWD1 BSG
BTBD3 BUD23 CA12 CALCR CALM1 CALML5 CANX CAPN1 CASP8AP2 CASZ1 CBX5 CCDC170 CCDC83 CCND1 CCT4 CD151 CD2AP CDC42 CDC73 CDKL5 CDT1 CEBPZ CELF1 CELSR2 CENPB
CEP15 CEP350 CERS6 CERT1 CHCHD2 CHD1 CHMP1A CKAP4 CLDN7 CLPTM1 CLSTN2 CLTB CLTC CLU CMIP CNNM2 COMMD1 COX19 COX4I1 COX6C CRACDL CRBN CREBZF CST3 CSTF1
CTSD CXXC5 DAZAP1 DAZAP2 DCAF6 DCBLD2 DDIAS DDX24 DDX42 DDX49 DDX50 DHX29 DIAPH1 DIAPH3 DIP2C DMXL2 DNAJC5 DNAJC9 DNMT1 DPM2 DSCAM DSN1 DYNLL1 EEIG1 EIF2AK1
EIF4G1 EIF5 EIF5B EML4 EPHA4 ERBB3 ERBB4 ERC2 ESR1 EVL EXOC6 FAAH2 FAM133B FAM222B FAM91A1 FARP1 FAU FBXL5 FIGN FOXA1 FOXN2 FOXP1 FUBP3 FUS FYCO1
FZR1 GAPDH GAPVD1 GART GATA3 GATAD2A GATAD2B GDE1 GGA1 GINS2 GLCCI1 GLCE GNA11 GNA12 GNGT1 GNS GPHRA GPS2 GRB2 GSPT1 GSTK1 GULP1 H1-0 H1-10 H2AZ1
H3-3B HAUS2 HECTD1 HIPK2 HIVEP3 HMCN1 HNRNPD HNRNPUL1 HP1BP3 HSP90AA1 HYOU1 IER3 IFI27 IFI6 IFITM3 INO80D INPP5A INSR IPO5 IREB2 IRS1 ITFG1 ITFG2 ITPK1 ITSN1
ITSN2 JARID2 JPT2 KARS1 KAT6A KAZN KDELR1 KDM5A KIF13A KLF6 KMT2A KMT5A KMT5B KPNA4 KPNB1 KRT18 KRT19 KRT8 KTN1 LARGE1 LARP4B LEPROT LMBR1 LMX1B LRIF1
LRRC75A LYPD6 MACF1 MAL2 MALRD1 MAP3K20 MAPK1 MAPK1IP1L MAST4 MCC MCM10 MDK MGAT5 MGMT MGRN1 MLPH MON2 MRFAP1 MRPL13 MRTFB MTDH MTHFD2 MYBBP1A MYL6 MYO1D
MYO1E MYO9A MYOF NAA50 NAALADL2 NAV1 NAV2 NAV3 NCAM2 NCKAP5 NDUFA2 NEDD4L NFIB NFKB1 NFKBIA NHERF1 NIPBL NOS1AP NPAS3 NPY1R NQO1 NRF1 NSD1 NSD3 NSMCE2
NT5C2 NUDT3 OS9 OSBPL10 OXA1L OXR1 P4HB PANK2 PARP1 PATZ1 PCGF6 PCNX1 PFN1 PHACTR2 PHB1 PHGDH PHTF1 PHTF2 PI4KB PICALM PIK3R1 PKM PLCB1 PLOD3 POGZ
POLR2E PPDPF PPM1E PPM1H PPP1CA PPP1CC PPP1R10 PPP3CA PPP4R3A PPP4R3B PRDX4 PREX1 PRKCA PRKCE PRKCSH PRPF8 PRR14L PSMB5 PSMB7 PSMD14 PTBP2 PTDSS2 PTPN13 PTPRA PTPRK
PTPRS R3HDM2 RAB10 RAB22A RAB2A RAB40C RAB7A RAB8A RABEP1 RABIF RAD51C RALGAPA2 RALGAPB RAPGEF5 RBM47 RBPMS RDX RET REV3L RHOBTB3 RMI1 RNF115 RNF130 RNFT1 RPL11
RPL37 RPL38 RPL39 RPL7A RPL9 RPS11 RPS21 RPS24 RPS27 RPS29 RPS3 RPS6KA3 RPS7 RPS8 RRM2 RSBN1L RSL24D1 RTN4RL1 SAMD1 SART1 SCD SDC4 SDF4 SDK1 SDK2
SEC24A SEC24D SELENOI SEM1 SEPTIN11 SEPTIN6 SEPTIN9 SETD1B SF3B2 SFPQ SFXN2 SGCG SH3BGRL3 SH3BP5 SHCBP1 SHTN1 SIGIRR SIK3 SIPA1L1 SIPA1L3 SLC12A2 SLC19A1 SLC1A5 SLC20A2 SLC38A1
SLC38A10 SLC39A6 SLC9A7 SLTM SMARCA4 SMIM14 SMIM7 SNX2 SPATS2L SPDEF SPPL2A SPPL3 SRPK2 SRSF4 SSR1 SSR4 STARD13 STAU1 STC2 STMN3 SUGP2 SYNE2 SYT1 SYT10 SYTL2
SZRD1 TAGLN2 TAPBP TBC1D1 TBC1D22A TBK1 TCAIM TEAD1 THOC7 THSD4 TIAM1 TM7SF2 TM7SF3 TMED10 TMEM120B TMEM132A TMEM150C TMEM192 TMEM97 TMSB10 TMTC3 TNRC6B TOB1 TOPBP1 TPD52L1
TPI1 TRAM1 TRAPPC9 TRIM33 TRIM37 TUBA1B TUBB TXNIP UBE2D2 UBE2Z UBE3A UBE3C UBL4A UBXN4 UGDH USP1 USP15 USP32 USP8 VAMP2 VCP VEZF1 VGLL4 VKORC1L1 VPS72
VTA1 WAPL WASL WDHD1 WDR1 WDR45B WDR59 WNK1 XBP1 XIAP XPC XRCC5 YWHAB ZBTB25 ZC3H13 ZFP36L2 ZMIZ1 ZNF106 ZNF592 ZNF652 ZNF675 ZNRF1 ZRANB3

Down-regulated or lower (499):
ABCC1, ABCC5, ABL1, ACLY, ACSL3, ACTR10, ACTR3, ADAM10, ADGRG6, ADGRV1, ADIPOR2, AFDN, AHCYL2, AK1, AK3, AKAP13, AKAP8L, ALG5, ANKRD17, AOPEP, AP3D1, APBB2, APLP2, APPBP2, ARHGAP11B,
ARHGAP24, ARHGEF11, ARID1B, ARID2, ARID3B, ARID4B, ARL15, ASCC1, ASPM, ATE1, ATP1B3, ATP2B4, ATP9A, AUTS2, B4GALT1, BACE1, BAZ1A, BCLAF1, BDP1, BEX3, BLTP3A, BMP7, BMPR1A, BMPR2, BPTF,
BRCA1, CACNA1C, CAMK1D, CAMKMT, CAPZB, CARMIL1, CCDC47, CCDC57, CCNY, CCSER1, CD24, CD63, CDC27, CDK19, CENPE, CENPF, CERCAM, CFAP44, CIP2A, CLASP1, CLASP2, CLIC4, CLSTN1, CNTROB, COA1,
COG5, CPA6, CREB1, CRIP2, CTBP2, CTNNA1, CTNND1, CTNND2, CUL3, CUL5, CYP1B1, DAAM1, DDX5, DENND1A, DENND2C, DENR, DGKH, DHCR24, DICER1, DIDO1, DIP2B, DLG1, DLG5, DNAAF9, DNAJC1,
DNAJC22, DNM2, DOCK1, DSPP, DSTN, DTD1, DTNA, DTNB, DYNC1H1, EAPP, ECE1, EEF1D, EHBP1, EIF3I, EIF4G2, EIF4G3, ELAPOR1, ELOF1, EML2, EMP2, ENAH, ENSA, ERBIN, ESRP1, ETFA,
EVPL, EXOC6B, EXT1, FAM120B, FAM13B, FAM193B, FCHSD2, FGF12, FGF13, FKBP3, FMN1, FNDC3B, FOXK2, FOXN3, FRMD5, FXYD3, GALNT10, GATD1, GCC2, GDI2, GFRA1, GGA2, GIPC1, GNA14, GNAQ,
GNB2, GOLGA2, GOLGA4, GOLGB1, GOLIM4, GPBP1, GPC6, GPHN, GPR107, GPRC5A, GREB1, GRHL2, GSK3B, GTF2E2, GTF2I, H2AC6, HACD2, HDLBP, HECTD4, HECW2, HELZ2, HIF1A, HLA-E, HM13, HNRNPC,
HNRNPU, HS6ST3, HSPB1, ICA1, IDH2, IGFBP5, ILRUN, IMMP2L, INPP4B, INTS2, INVS, IRF2BPL, ITGAV, ITGB6, ITPRID2, JMJD1C, JUP, KANSL1, KCNK1, KCNK6, KDM5B, KHDRBS1, KIAA1671, KIF3B, KLHL18,
KMT2C, KPNA1, KRIT1, KRT80, LAPTM4A, LAPTM4B, LDLRAD4, LITAF, LLGL2, LMAN2, LMNA, LOC102724023, LRBA, LRMDA, LRP10, LRP1B, LRPPRC, LRRFIP1, LUC7L, MACROD2, MAGED1, MAGI3, MAP2K1, MAP3K2, MAP4,
MAP7, MARCHF6, MAX, MBD5, MCCC2, METTL16, MLEC, MLXIP, MORF4L2, MREG, MROH1, MRPS34, MTR, MUC1, MYH14, MYH9, N4BP2L2, NAA15, NAA25, NAPG, NCOA1, NCOA3, NCOR1, NDUFAF6, NEBL,
NEDD9, NEK7, NEMF, NEO1, NHS, NHSL1, NINL, NMD3, NPNT, NR6A1, NRCAM, NRIP1, NSUN2, NT5C3A, NT5DC3, NTN1, NUDC, NUDCD3, NUDT5, NVL, NXNL2, OFD1, OXSR1, PACS1, PAFAH1B1,
PALS1, PAN3, PATJ, PAWR, PBX3, PCDH7, PCSK2, PCSK6, PCYOX1, PDCD4, PDS5A, PDZRN3, PER2, PHB2, PIK3C2A, PIP4K2A, PKN2, PKP4, PLOD2, PLXDC2, PMEPA1, PPCDC, PPIA, PPM1D, PPP1R12A,
PPP1R13B, PPP1R13L, PPP2R5C, PPP2R5E, PRDX5, PRKDC, PRKRIP1, PRMT7, PROSER3, PRR11, PSMD6, PTBP3, PTPRF, PUS7, RAB1A, RAB6A, RACK1, RAD51B, RALGAPA1, RANBP2, RAPGEF2, RASA2, RB1CC1, RBM39, RBM6,
RC3H1, RCC1, RCOR1, RERE, RFWD3, RGS17, RHPN2, RICTOR, RMND1, RMND5B, RNASE3, RNF168, RNF216, RNF38, RPL12, RPL13A, RPL27A, RPL3, RPL35A, RPL37A, RPL8, RPLP2, RPRD2, RPS12, RPS15,
RPS18, RPS2, RPS20, RPS23, RPS27A, RPS5, RPS6KB1, RPS9, RTF2, RXRA, S100A10, SACK1B, SASH1, SCAF11, SCUBE2, SEC11A, SELENOS, SEMA3C, SENP5, SENP6, SERINC3, SERINC5, SERP1, SERPINA3, SESN1,
SETD5, SETDB1, SF3B3, SFI1, SGMS1, SHROOM2, SIL1, SKIL, SLC24A3, SLC25A12, SLC25A25, SLC35E1, SLC39A11, SLC9A1, SLCO3A1, SMARCA5, SMG6, SMURF2, SMYD2, SMYD3, SNRK, SNRNP40, SNX13, SNX6, SOS1,
SOX4, SPAG1, SPATA7, SPATS2, SPECC1, SRGAP1, SRMS, SRP54, SRRM2, SRSF10, SSR2, STAG2, STAT6, STK38, STK39, STRBP, SULF2, SUMF1, SUMF2, SUPT16H, SYNGAP1, TACC1, TAF1D, TAF3, TANC2,
TANK, TASOR2, TASP1, TBC1D16, TBC1D9, TBCA, TBL1XR1, TCF7L2, TESK2, TEX10, TFF1, TGOLN2, THADA, THBS1, THRB, TIAM2, TLK2, TMBIM6, TMEM165, TMEM178B, TMTC2, TOP2B, TPD52, TPM4, TPX2,
TRA2A, TRAPPC12, TRIQK, TRPS1, TUBA1C, TUBD1, TUT7, UBE2E2, UBE2H, UBE4B, UBN1, UBR4, UGGT2, ULK1, UQCC1, USP3, USP9X, VAC14, VAPB, VAV2, VAV3, VIRMA, VMP1, VWA8, WDPCP,
WEE1, WWC1, WWOX, WWP1, XPR1, YJU2, YME1L1, YTHDC1, YWHAZ, YY1, ZC3H18, ZCCHC7, ZDHHC20, ZDHHC9, ZFAND6, ZNF146, ZNF217, ZNF277, ZNF37A, ZNF609, ZNF718, ZNF791, ZSWIM6, ZZZ3
